# CPC008 A375 6H-ncgc00187988-02-10.0

Organism: Homo sapiens
Source: Enrichr library LINCS L1000 Chem Pert
Set type: genes differentially expressed after treatment with a drug or compound
Resource: https://clue.io/

Up-regulated or higher (39):
ADSL, AGRN, ALOX5AP, ANK1, ARHGAP12, ARID3B, ARPC2, ATG4A, BEX4, BMP7, BTF3P11, CLOCK, DECR2, DTX2, ERLIN1, H2BC8, HUNK, ID4, IDH2, IFNW1, IFT122, ITGB5, ITGBL1, KIAA0509, KLHL20,
MARS1, MPP3, NPBWR2, NPRL3, OGFRL1, PID1, PMP22, POLR2I, PPFIBP2, PRR14, QKI, RABEPK, TJAP1, TM9SF1

Down-regulated or lower (18):
RNMT, CEP85, PLSCR1, CAPRIN1, LINC00574, CAPRIN2, CNOT6, MELK, BCR, BMP2K, ABCD3, ADGRE5, KLHL21, APBB2, ASGR2, ARRB2, CYP1A1, DKFZP547G183
